IFFO1
Homo sapiens, CM4AI KOLF21J CRISPRi Gene Perturbation Atlas, Harmonizome

Up-regulated genes (260):
TUBB8B, NT5DC4, ERBB4, CKMT2, PRDM14, KLC1, ISL1, SLC25A12, PKD1L1, RAB3IL1, ODAPH, EZHIP, EDDM3A, VCAM1, JADE1, CTSE, SHISA8, CYP26B1, OR2AJ1, OPA1, PTCH1, CA8, RNASE6, RHBDF2, FOXN1,
CORO2A, LY6H, PCDHB6, P2RY4, DAPP1, SLC5A11, CHODL, VWA3A, CPED1, FBF1, AKR7L, TNS2, KHDRBS3, SLC22A13, SANBR, DENND5A, CDHR4, HLA-DQA1, MYL9, LAMB1, TMSB4X, WNT11, SMIM40, WNT10B, RAB22A,
FSCN1, SAMD7, EGR3, DPPA5, MUC5B, CXorf38, SASH1, TPTE, PTPRF, HBM, GOLGA8T, LENG1, CATSPER3, GGPS1, MCAT, MS4A7, VAV2, PPIAL4H, CLEC18C, TMEM275, AUTS2, PLCZ1, JAK2, KIF5C, PIM1,
CA5A, ATOH8, SLC35F6, ZNF831, MR1, KCNV1, CLCN4, STAMBPL1, WARS1, ITPR1, ANXA2R, TRADD, ZBTB18, PLCL2, TMPRSS3, ABCC5, BBS7, ACTG1, TCIM, CMTM7, RNASE4, KLHL6, USP45, STX12, CD80,
RBPMS, DNAJB8, TMOD4, FERMT2, NPY2R, GCSAML, SRPX2, PTGS1, BTG2, CFAP299, BNIP5, LRRC10B, PCBP3, SEMA6A, RHEX, FAM187B, OR5AC2, IGIP, CD68, HUS1B, SAA1, TRIM71, ALDH3A1, SPINK13, NEK9,
RS1, IQSEC3, TAS2R60, NFAT5, LGR5, WDFY4, SEPTIN14, CLEC5A, SASH3, SLC4A1, LIPA, THNSL1, HYAL1, SERPINB8, TAS2R19, LCN10, ZAR1, CLEC6A, OC90, MIOX, NEDD1, TSPYL2, DMRT3, HK3, LTB,
HDAC11, CEBPE, NDUFS1, KLK15, KRTCAP3, MPP4, CAPN9, ANKRD20A1, JARID2, RNF24, UBE2O, CX3CL1, SLC6A17, LRRC70, BOD1L2, KCTD15, PI4KA, MTERF2, KIAA0825, PACRG, ECI1, PPP1R14C, FOXD1, TMEM63A, TNFSF10,
PTGS2, ARMC7, LRRC4C, C2orf80, SPACDR, CLTB, SEPTIN12, ZNF710, PNPLA1, ABCC3, NFX1, SPACA5, HMGCS2, SCIN, ALPG, DYRK4, THBD, RAB7B, SUN3, MILR1, CASP4, NKX6-3, PSMC2, MATN1, GPR35,
CELA2A, MB21D2, TSHB, HERC6, RBP1, TMED6, ANO7, EDN2, IARS2, ARR3, SCRT1, SLC16A12, HLA-DQA2, HBA2, LOC124902436, CDCP2, MAGI3, SDHB, C18orf63, CCDC83, SPATA31F1, CYP2D6, ZFX, GBP4, SLC25A42,
ACOX2, ZNF703, CIMAP1C, LSM14A, CST4, NPC1L1, MUCL1, AWAT2, ZNG1A, GCOM1, CFAP74, COX6A2, CPXM1, IZUMO3, SGSM1, HADH, SEC24A, CHRNA2, TRIM31, XKR3, RASSF5, TGM3, HCAR1, GARIN1A, GABRG2,
KLRK1, CGB3, DYNLRB2, GSTM5, FOLR1, YTHDC1, LGALS4, PNMA3, CCZ1B, ATP7B
